# LJP007 A375 24H-tivantinib-0.12

Organism: Homo sapiens
Source: Enrichr library LINCS L1000 Chem Pert
Set type: genes differentially expressed after treatment with a drug or compound
Resource: https://clue.io/

Up-regulated or higher (38):
- BAX (BCL2 associated X, apoptosis regulator)
- CCNG1 (cyclin G1)
- CDKN1A (cyclin dependent kinase inhibitor 1A)
- CEACAM6 (CEA cell adhesion molecule 6)
- CEBPB (CCAAT enhancer binding protein beta)
- CEMIP (cell migration inducing hyaluronidase 1)
- CNPY3 (canopy FGF signaling regulator 3)
- DDB2 (damage specific DNA binding protein 2)
- DSP (desmoplakin)
- DUSP3 (dual specificity phosphatase 3)
- FAS (Fas cell surface death receptor)
- FBXL12 (F-box and leucine rich repeat protein 12)
- GDF15 (growth differentiation factor 15)
- GPRC5A (G protein-coupled receptor class C group 5 member A)
- H2AC6 (H2A clustered histone 6)
- H2BC12 (H2B clustered histone 12)
- H2BC12L (H2B clustered histone 12 like)
- H2BC5 (H2B clustered histone 5)
- KRT17 (keratin 17)
- LEFTY1 (left-right determination factor 1)
- MCUR1 (mitochondrial calcium uniporter regulator 1)
- OLFM4 (olfactomedin 4)
- PGGHG (protein-glucosylgalactosylhydroxylysine glucosidase)
- PIGB (phosphatidylinositol glycan anchor biosynthesis class B)
- PROM1 (prominin 1)
- PTPRO (protein tyrosine phosphatase receptor type O)
- RPS27L (ribosomal protein S27 like)
- SESN1 (sestrin 1)
- SOX9 (SRY-box transcription factor 9)
- TIGAR (TP53 induced glycolysis regulatory phosphatase)
- TMT1A (thiol methyltransferase 1A)
- TNFRSF10B (TNF receptor superfamily member 10b)
- TRIAP1 (TP53 regulated inhibitor of apoptosis 1)
- TRIM22 (tripartite motif containing 22)
- TRIP6 (thyroid hormone receptor interactor 6)
- WNT5A (Wnt family member 5A)
- YTHDF1 (YTH N6-methyladenosine RNA binding protein F1)
- ZMAT3 (zinc finger matrin-type 3)

Down-regulated or lower (39):
A2M, ADGRF5, ALDH1A1, APLP2, APOD, BAD, BASP1, BCL11A, BEX1, CLU, COL1A2, COLEC12, CPM, DEPP1, DES, DNM1, FABP4, GRB7, HELLS, LSM6, MMP12, NDRG2, NPY, NUP62, OAT,
PBX1, PDGFRA, PRKAR2B, RGCC, RGS5, SEZ6L2, SMS, SPARCL1, TM4SF1, TMPO, TNFSF10, TUBB2A, UCHL1, WT1
